Set: CPC009 VCAP 6H-BRD-A85891951-10.0
Species: Homo sapiens
Database: Enrichr library LINCS L1000 Chem Pert
Set type: genes differentially expressed after treatment with a drug or compound
Resource: https://clue.io/

Up-regulated or higher (39):
AAK1, ADH5, ALG12, ANK1, ANP32A, ASRGL1, ATG13, ATP6V0C, ATP6V0E1, BCAP29, CASP1, CD55, CDHR1, CDK1, CPA4, CRBN, CREM, CROCC, DEFB1, DNAH9, DSG2, EHD1, EHD3, ERG28, ERLIN1,
FUBP1, GNB5, GPRASP3, GRID2, GYS1, ISYNA1, MAIP1, MNAT1, NOTCH1, RBM15B, RRP8, SNCA, SORBS3, STX1A

Down-regulated or lower (5):
- ADAMTS7 (ADAM metallopeptidase with thrombospondin type 1 motif 7)
- ALDH3B1 (aldehyde dehydrogenase 3 family member B1)
- COPS8 (COP9 signalosome subunit 8)
- CPSF7 (cleavage and polyadenylation specific factor 7)
- DPT (dermatopontin)
